# AKT1 knockdown 96h MCF7

Organism: Homo sapiens
Source: Enrichr library L1000 Kinase and GPCR Perturbations
Set type: genes differentially expressed after knockdown, knockout, mutation or overexpression of the named gene
Resource: https://clue.io/

Up-regulated or higher (300):
SHH, DIS3, ZNF446, PDZD7, IGHV5-78, NOCT, CSF2, VPS9D1, RPS14, HIF1AN, FAM234B, TAF7L, NPHP1, PUM1, TP53I11, PLA2R1, OVOL2, CEP104, FLJ21369, RAB13, FBXL18, MFSD11, SMURF1, LRCH3, CHD4,
RPL29, MYBBP1A, GRM5, LATS1, SPAG9, TNKS, ZNF440, HAUS2, PPP1R10, EPN3, PDGFB, NBR2, IFIT2, LOC100093698, ADARB2, PMFBP1, OMG, FN3K, WSCD2, ACTA2, G6PC2, FGF18, SCN10A, BRSK2, RPL12,
LOC389906, RPL24, PTPN9, OAZ2, VPS53, RNF44, AQP1, GTPBP2, ME2, ZNF471, ABTB2, TMEM186, ASPHD1, GRIN2C, NDRG4, BTC, HLA-F-AS1, CSDC2, MTCL2, SLC6A16, ARHGEF10, LRRC47, DCAF16, RPLP0, OR10H1,
SMG7-AS1, CDK12, MSI1, SAA3P, NAV3, TBX6, RPL35A, ETV3, NACA4P, TEX41, ERI3, SLC12A4, PDE4C, GEMIN8, GGA3, GABRR2, NRIP2, FNDC11, POU2F3, OLIG2, RPS10, KRTAP5-8, GPR63, TBC1D2B, DSTYK,
EZH1, ERN2, MASP1, ADRA1D, POLR1B, MYF5, LRCH1, GRID2, MAL, FOXP3, CLN8, PAX3, STS, HSBP1, INE1, MYC, NAT9, RBM34, CNTN2, KCNA6, FAM182B, MEAK7, LENEP, PDE12, ZMYM6,
ASB1, PAPOLG, CA4, ADM2, RGL2, RPS17, YWHAB, IL1RAPL1, KTN1, RPL3, LOC729164, SYN3, IL1A, INHBA, EVX1, TNP2, PSEN2, NELL2, DRICH1, STK38, CHAT, SCIN, BMP8A, SRRM1, DAPP1,
CRCP, FBXO38, UBB, KIF17, TRIP6, KDM4A, UBTD1, GNB1L, ATP6V1D, CSF1, RPL22, DNAH2, RGS7, EFNA4, OPRD1, GPR176, MINK1, ZNF221, GABARAPL1, ACAP2, HAPLN2, CRYGC, ELP6, KLHL29, RAB35,
AK2, ARHGEF15, ST3GAL4, PIM2, WNK1, KLK1, FBXO24, NOVA2, KLHL35, KIR2DL4, DESI2, GPR161, PDCD1LG2, FBXW10B, SLC6A5, GPR157, CFAP46, HSF2BP, WRNIP1, FETUB, PLA2G2E, WNT6, RIOK3, APOL2, NFATC4,
FAM106A, PSG11, MBTD1, SPAG11A, TAOK1, TTTY2, AAK1, PMS2P2, ARL4D, PRRG1, MZT2B, ALDOA, OR2F1, SLC2A5, SCARB1, TAF5L, CDC42BPA, LRRN2, MGAT3, GNL3L, FADS3, FLJ42627, ITGB1, UBQLN4, CCDC71,
RPL10L, BMP4, DBT, ZNF234, CRYBG2, DCAF4, VEZT, SNORA21, ZC3H7B, PRKACG, PDE6A, BCAN, RCVRN, NR2E3, BBS9, SIRT7, AGO4, H4C7, URB1, ADAMTS12, NR5A1, MOB1A, ICOSLG, LPCAT4, MFSD12,
TPT1, MYO15A, KIR2DS4, CYRIB, HBB, KCNJ14, TMEM63A, CSRNP2, PCDHGC3, TAP2, TNS4, PHLDA3, KIAA0894, PARVA, ZNF696, TCF20, CDK13, SOX30, KIF25-AS1, SCN8A, PKD2L2, SYNGR1, SP3P, GJB3, TM2D1,
MAU2, CROCC, MAP2K7, FOXD2, PCDH11Y, MMP27, KPNA5, EFNB1, LOC647070, DHODH, MAPK8IP3, EEF1A2, OR10J1, RPL34, OCM2, EXOSC7, DUOX1, PHC3, SEC22B, PRO2964, PAX6, SH2D3A, L3MBTL1, FGF21, RHBDF2

Down-regulated or lower (300):
SPOUT1, OR7E87P, FASLG, NRF1, H2BC11, ING1, EIF1B, KAZALD1, FOXL2, IL5RA, EMC9, MTMR4, MKRN3, PRMT8, LIMK1, OR1F1, MROH9, GSN-AS1, NIN, DIAPH3, P2RY1, CTSD, PEX3, RPS3A, RANBP3,
ANKRD36BP2, SERGEF, NTN3, IFNA8, IGH, CINP, THPO, KLK12, SIVA1, RPS6, MORC1, PHF3, RORC, SARS2, KIAA0586, AKT1, KCNV2, EFR3B, HNF4A, OR7C1, HSPA13, IGHG1, ZBTB7B, UBOX5, SPINT3,
RHPN1-AS1, DELEC1, USP39, DNM1, USP18, VENTX, TERF2IP, RBMXL2, GGTLC1, FOXN1, HS3ST3B1, SLC25A3, AMELY, SUOX, HSD17B3, PICK1, GUCA1B, SLC39A9, NCAPH2, PRKACA, QSER1, TOR1A, OR2F2, AP5S1, ZNF174,
RAD51B, RBMY2FP, ATP8B3, KCNA10, SPICE1, IL17A, BRCA2, HLCS, LOC145678, PARP2, NPY2R, ZNF79, UCP3, ABCC9, PPP2R5A, HRH4, MTMR8, CYLC1, STRN, SLCO5A1, RPL13A, RANBP1, ELAPOR1, SLITRK2, JAK3,
DMC1, PCDHA2, STARD8, TBX19, AMBN, GRK2, HEXB, CHRNB3, OTULINL, OR2J2, THAP3, QRICH1, SCAND2P, LOC730227, FAM124B, CPLX2, VPS45, FBXL8, CEP41, TUBA8, CENPA, TNFSF11, LMAN1L, C3orf36, HTR6,
IL21, TRMO, MPL, FCGR1A, FOXN3-AS2, BLTP3B, PLK4, TUBA1B, GABRG3, CACTIN, TRPM3, ARSB, AKIRIN2-AS1, RPL11, GUCY1B2, GVINP1, IFNA10, LUZP4, CCL16, ABCB6, LMF2, IFNW1, LOC100130331, YAF2, UTP20,
LHCGR, LOC400084, NKG7, FOXE1, TAS2R16, RXFP3, TUBA1C, CTAGE1, IKZF4, NEU3, EPO, TRMT44, ZNF484, TTC38, GLP1R, RNF31, FMO6P, DHX29, NPHS1, XYLB, SPAM1, MED27, CAVIN1, LRRC37BP1, ODF2,
NCLN, GPR50, FZR1, TMC7, EIF2B2, SLC35A1, CCZ1, RARS2, OPRM1, DCAF15, HMG20B, MCM5, ERCC8, PAX4, BUB1, PTTG3P, GP5, TBX4, MLL4, DNAAF8, PIWIL1, CFAP74, CAMKMT, RRM1, SIGLEC7,
SMIM2, MPC1, DLGAP1, CCDC144A, MAP2K2, IFNA4, NMBR, PRDM11, ELP1, HROB, CEACAM4, FARS2, HAUS5, ADPRH, TIMELESS, IRF4, UFSP2, TMED1, INTS5, DRD3, FAM66D, KIF4A, GLE1, GCFC2, XIST,
NAA60, BTN2A3P, KALRN, GCAT, GFER, PAX7, IGKV1D-8, WDHD1, OR7E24, TIMM9, ABI2, PRDM5, HNRNPA1, OR2B6, CD5, IHH, CNTN6, SLCO1A2, VPS50, ANKRD26, OR12D3, PRY, MAGEB4, RNF126, GRIP1,
LPAL2, LRAT, PIGO, CDC25C, CEACAM3, CEP43, ZNF688, ABCG5, FBXW11, GOLGA2P5, TOP3B, TRIM3, MXD3, AOC4P, HNRNPC, COL19A1, CCDC33, BRF1, ZNF442, SLC5A7, DARS2, ZFP2, TAS2R8, LMTK2, LIM2,
KIDINS220, ATAD5, CCDC7, FBXO22, UBA5, CCR4, POLR1F, GFRA2, ARFIP2, MYO7A, LBX1, LDHA, MON2, PCDHGB6, TAF6L, SLC30A5, EEF1AKMT2, GPATCH1, CDKL2, TBX10, PAPPA2, CDH20, COX10, ADAM5, ANKS1B
